Gene list: lymecycline-7291
Species: Homo sapiens
Database: Harmonizome dataset CMAP Signatures of Differentially Expressed Genes for Small Molecules
Set type: small molecule perturbation
Association: gene-small molecule associations by differential expression of gene following small molecule perturbation
Measurement: gene expression by microarray

Increased expression (100):
ABCA3, ABCC2, ADTRP, AGPAT2, AKR1C2, ALPG, ANXA2P1, APLP2, ASTN2, BAZ1B, BCL2L11, C8A, CACNA1A, CAV2, CCNK, CCNO, CD28, CD58, CIB2, CIDEC, CLCN5, CLIP4, CNOT4, CWF19L1, DENND2A,
DHRS9, DLC1, DNAH2, DUSP8, EED, FA2H, FCGR2A, FLJ11292, FLT3LG, FOXN2, GPR161, GYPB, HNRNPU, HOXB6, HRH2, IRF5, ITPK1, KCNJ1, KLHL22, KRT34, LAMA4, LIMK2, LOC399491, LRRC61, LSM4,
MAPK10, MAPK8IP3, MAPRE2, MEP1B, MFNG, MLH3, MTCP1, NFASC, NFKBIL1, NRCAM, NRTN, NSUN6, OR1D2, OR2F1, OR7E47P, OSBP2, OSR2, PAQR6, PARM1, PATJ, PDE6C, PICALM, PLXNB3, PPIL2, PPP1R3C,
PTBP3, PTGER3, PTPN21, RAD50, RNF39, SAMD4A, SCN1B, SF3B3, SLC25A28, SMPD2, SMURF1, SNAPC5, SYDE1, SYNE3, TIMM8A, TLE1, TUBGCP2, TXLNG, UNC13A, WDR25, YIPF4, ZNF286A, ZNF446, ZNF688, ZNF783

Decreased expression (98):
GTF3C5, TRIM66, RTL8A, PLD2, WDR91, C6orf47, TRABD, AGL, ELOVL4, BCKDHA, VEGFB, ETNK2, EYA4, TM7SF2, BAK1, CAND2, OSGEPL1, ARRB2, TH, PUS7L, TMUB2, PLEKHA2, PPT2, XRCC1, PHKG2,
PRKAB2, FAM86C1P, PPP1R9A, MMP13, PPP4R3B, USP36, FAM131A, CARD8, HSD3B2, KATNBL1, ZDHHC13, CAPN5, MFGE8, ABHD18, GUF1, DAPP1, MSL2, USP27X, CNKSR1, SLC39A1, GNA13, ZBTB3, HIRIP3, C5, TAF13,
NABP2, ZNF668, PDIA3, ZNF562, CCDC47, ZC3H12A, ZBTB24, WWC2, PACSIN3, ASB13, PAFAH1B2, STAR, SNX24, AKR1B1, ZNF574, CHEK2, HDAC4, CEP72, AEN, METTL25B, PGCKA1, ARHGEF5, DHRS3, TNNI3, APH1A,
CYP17A1, ZMAT5, ANXA10, SMG1, METTL16, GPALPP1, DLK1, ATG2B, SERPINB8, BCL9, TAF12, ARHGAP45, PCBP4, SMARCD3, FKBP1B, MCM9, ZNF165, NBEA, SMU1, GABPA, HIVEP1, DZANK1, KRT6A
